# CPC006 RMGI 6H-narciclasine-10.0

Organism: Homo sapiens
Source: Enrichr library LINCS L1000 Chem Pert
Set type: genes differentially expressed after treatment with a drug or compound
Resource: https://clue.io/

Up-regulated or higher (104):
CALU, PIK3R3, HTR5A, GALNS, AQP1, EGFR, C1orf54, CLEC16A, STX1A, NOX4, HEMK1, FMO2, AKIRIN2-AS1, NRXN3, KIF2C, DHRS12, NALF2, DCAF11, ANGPTL2, DENND5B, NABP1, CCDC6, FRY, EMC7, EIF4B,
HIRA, MRPL11, CLDN7, HGD, CCDC59, TAOK2, AAK1, MPC2, GUCA1B, C11orf71, CDK11A, CDC20, LGI1, ACTB, ATP11A, HAVCR1, C6orf62, DDX52, UTP14A, AIFM1, WASHC3, CENPS, ALDOC, JPT2, CROCCP3,
RAD50, CD4, EI24, DHRS7, EVI5, FBXO28, ATP5F1D, COPS8, AKR1A1, GGA2, PRCP, DMTN, FAM120A, GPR107, ANKRD10, GCFC2, DTNA, CYTH1, KIF22, TCF3, ADRA2A, UBQLN2, FAIM, CXCR5, PKP3,
REG1CP, KCNK5, PRDM16, PHKB, PNMA2, FLAD1, SQOR, FDFT1, TBC1D1, HNRNPD, ADRA2B, FBXL12, CHD8, DNTTIP2, ARID5B, SEC63, DNAAF2, CD44, GNAI3, SYK, HOMER2, CYP4A11, FAM149B1, XPO7, AMDHD2,
ADAMTS7, NOS3, RAC2, H4C11

Down-regulated or lower (104):
ADCY9, ADRA1A, AFF1, ANKRD12, AP1M2, AP3S2, ARHGAP25, ARL3, ASB4, ATP8B2, BBS4, BCKDHB, BNC2, C19orf53, C2orf68, CACFD1, CACNB2, CASKIN2, CASP3, CCDC144A, CCHCR1, CCT8L2, CCZ1, CD40, CD81,
CDC14B, CDC42EP1, CENPC, CEP135, CEP170, CEP97, CHN2, CLN3, CLSTN1, CMKLR1, COL8A1, CREB1, CTNNA1, CTRB2, CYP3A4, DHRS2, DIAPH1, DIAPH2-AS1, DKC1, DNAH17, DOCK6, DPH5, DSP, EIF5A, EML3,
ENPP1, EP300, ERGIC3, ERVMER34-1, FAM135A, FAM50A, FGFR3, FNDC3A, FRMPD1, FXYD7, GNRHR, GTPBP4, HEBP1, HECW1, HFE, HHEX, HLF, HLTF, IGFBP1, IKBKE, IL16, IQCH, KANSL1L, KRT12, KRT31,
MOG, OR10J1, OXSM, PLS1, PPIB, PPP2R5D, PRB1, PSMC6, PYGL, RAI14, RBM15B, RFC5, RFX5, RNMT, RRP1B, RRP8, SUGCT, TEX41, TIMCC, TMEM230, TMEM258, TSPAN3, XK, ZNF783, ZNF79,
ZNF83, ZNHIT2, ZNHIT6, ZSCAN12
